Organism: Homo sapiens
Source: Enrichr library LINCS L1000 Chem Pert
Set type: genes differentially expressed after treatment with a drug or compound
Resource: https://clue.io/

Up-regulated or higher (68):
TCP11L1 JAG2 ITSN1 DDB1 NRXN2 LILRB3 CXCR5 POU4F3 NPHS2 ASF1A ADAM17 LHX2 SIGLEC8 AIF1 SLC29A1 ALDOA PHC1 CLEC1B HMOX1 IDS PRPF4 PPP1R26 NPHS1 PLSCR2 NRAS
EEF1D TEAD3 SYNRG POU4F2 PLEKHH3 CD44 ABI2 MYC ALDH9A1 IL12A PSG3 TBC1D1 IDUA CASKIN2 ABCC3 IL17RC MACIR EID1 FLAD1 ARID4B TRAM2 PMS2P5 RPL23AP7 LSM14A PPP1R7
ANK1 CCL18 PEBP1 BMAL1 RNF34 ACD PKLR CD8B CYP2A7P1 SMYD3 NPRL3 TADA3 ATP2B3 DLD OGFRL1 COQ8A RELB SYTL2

Down-regulated or lower (42):
KIR3DX1 ST8SIA3 ARL4C ATG12 NCK2 CASP6 UBE3C LILRB3 ANP32A CXCR3 C5 AOX1 TNFRSF4 NPC1 HS3ST1 CLTB ZNF862 ARHGAP25 UFM1 DOCK5 CEP72 DUSP4 CHCHD7 MRPS16 AREG
PLSCR1 ARTN PLA2G15 RAI14 GABRR2 CUL4A FBXW4P1 BBIP1 FAT1 SESN1 ATP2B1 ALDH6A1 GCAT PPP1R17 EGOT APBB2 ZNF148

Set: CPC008 A549 6H-BRD-K95495709-10.0
